# Up-regulated Genes In Blood From The 75 Wk MJD84.2 Mice GSE108069

Organism: Homo sapiens
Source: Enrichr library HDSigDB Human 2021
Set type: gene signatures collected for Huntington's disease research
Resource: https://www.hdinhd.org/

Genes (54):
ANKRD28, AQP4, ATP10B, CADM2, CCDC120, CFAP206, CHGB, CNTNAP2, COL24A1, COX5A, CPLX1, CSTA, CYP2A13, CYP2A6, CYP2A7, CYP2B6, DMRTA1, DUT, FAM3D, FBXL13, FRK, GAST, GJB1, GJC2, GPR15,
GRIN2C, H3C13, H3C14, H3C15, IFIT2, IFNE, LARP6, MAP7D2, MUC5AC, NETO2, ORM1, ORM2, PCDHB5, PCSK6, PPP1R1C, PRND, RO60, SAMD3, SCG3, SCN1A, SLC38A3, SNORC, SULT1C3, SULT1C4, TCF23,
TGM5, TIGD4, TRIM55, UNC80

Study: GSE108069
